Clustered Ifnγ Cohesin-Controlled Rna-Seq Scc1-Aid GSE150197 3
Homo sapiens, Enrichr library RNAseq Automatic GEO Signatures Human

Study: GSE150197
Set type: genes differentially expressed between conditions of a GEO RNA-seq study

Up-regulated or higher (250):
LGALS3BP, LPP, OS9, TMBIM6, SLC38A2, ETV5, H1-10, S100A1, CCDC59, ARL8A, CYBA, ARSA, IFT140, TIMP4, PTPRM, PSAP, ACSF2, CCPG1, TOR3A, HAX1, NR1H3, PAQR4, PTP4A2, RFXANK, FBXL17,
AJUBA, MIA2, ADARB2, PTGR1, AGA, ZIC2, XBP1, PYCR1, OTUD1, PLD3, SPRY2, SLC29A2, NUPR1, ANKRD9, ZNF233, TBC1D16, LOX, AC138969.4, S100P, NFIA, BRME1, C22orf46P, BABAM2, GGH, DUSP6,
HEXB, SEC14L4, SLC33A2, GAA, ATP6AP2, METTL4, SERTAD4, TRIB3, PPP1R15B, STK16, APLP2, ASAH1, IRF1, STC2, ZEB1, LPCAT4, FBLN1, TXNDC16, LRATD2, HTRA1, ZBTB21, GUSB, SERINC1, RILPL1, PARP3,
ECI1, SSR4, CASP4, LIPA, SLC7A11, HLA-B, DRAM1, SERPING1, PCED1A, SLITRK5, WARS1, PCK2, TRIOBP, FAM86B3P, LOC102724560, PAPPA, KREMEN2, SYDE2, OGFRL1, TAP1, SEL1L3, DDR2, LTBP4, MT1X, XPC,
CDKN2B, NKAP, TMEM209, GPR37, TYK2, N4BP2L2, CARD14, IER5, P4HTM, HIBADH, NCOA7, MGST3, BSG, CSF2RA, HEXA, KIFC2, TRIM11, CNIH1, HINT2, IFI35, STK32C, HCFC1R1, NNMT, DPYSL2, CDC42SE1,
SVIP, FHL2, GDF15, DNAJB1, EIF2S2, SUMF2, SVEP1, NPIPA1, HMOX1, ASNS, CUEDC2, BDNF, NFIL3, TMEM37, ALPK2, ATF4, CHMP2A, ACSL5, SQOR, NRBP2, SH3RF3, VEGFA, GADD45A, CRIP1, ETHE1,
SYCP2, NOP53, SLC48A1, SEZ6L2, DDB2, CYBRD1, UNC13A, NPC2, IER3, MAFG, PHYHD1, FBXL12, IFI30, TAFAZZIN, FAM219B, TMEM129, ABHD14B, RPN2, GNS, ERP29, ZNF865, CFAP36, ARF6, ANKH, CEBPG,
CD74, DUSP4, PRNP, B2M, C4BPA, ERGIC3, NGRN, SIAE, PCDH1, FKBP10, TMEM267, G6PD, FLYWCH1, SCRN2, GNG7, TEAD1, MACROD1, PIP5KL1, PMAIP1, CBS, CAMK1D, HERPUD1, EXOSC8, CFD, ALDH7A1,
HLA-A, HACD2, PSMB9, KLF6, NUCB1, PABPC1L, SMIM11, EIF4EBP1, C3, RAP2C, DCLRE1C, KIAA0040, CEBPB, EIF1B, EXTL2, SLC38A1, NAMPT, ARHGEF9, CCNB1IP1, ETV4, TMEM268, DNAJB9, PITX1, TMEM41B, ZBTB2,
SLC1A5, GNL1, CFAP418, DTX4, SGSM2, CFH, IFI6, FAM167B, NME3, ZNF32, EPHX1, PHYKPL, PGLS, PHGDH, SPATA20, HLA-C, RP5-1187M17.10, CITED4, HLA-DMA, GBP2, KMT5A, CD63, S100PBP, ZNF768, P4HB

Down-regulated or lower (250):
ABTB2, ACTG1, ADGRE5, ADSL, AFG3L2, AHCY, AK4, ALDOA, ANLN, AP1B1, AP1S3, ARHGAP17, ATP1B3, AURKA, BAG6, BAHD1, BAIAP2, BASP1, BNIP3, BTBD1, BUB1, BZW1, C1QTNF6, CANX, CAPRIN1,
CARD10, CBX8, CCNB1, CCNF, CCT2, CCT3, CCT4, CCT5, CCT6A, CCT8, CD151, CD276, CD59, CDK2AP1, CHD4, CHERP, CIAO2A, CLPB, CLPTM1, CLPTM1L, COL4A1, CRY2, CSE1L, CSTF2, CTNNAL1,
DDB1, DDX1, DDX23, DEPDC1B, DHX15, DHX30, DHX33, DHX37, DHX9, DIS3, DLGAP5, DNAAF5, DNAJC8, EARS2, EFTUD2, EIF4G1, EIF4G2, ELF3, ELP1, FASTKD5, FBXO32, FKBP4, FUBP1, G3BP2, GALNT2,
GDI2, GEMIN5, GFM1, GGA2, GLRX3, GPI, GTF3C1, HMMR, HNRNPC, HNRNPL, HNRNPM, HNRNPR, HSP90AA1, HSP90AB1, HSPA4, HSPA5, HSPB1, HSPD1, HYOU1, ILF2, IMPDH1, INTS1, INTS13, IPO5, IVD,
KDM4B, KIF11, KIF20A, KLHL13, KRT8, LDHA, LRRC59, LUZP1, MAEA, MCM4, MFN2, MORF4L2, MRPS25, MRPS6, MRS2, MTREX, MYPN, NACC2, NBL1, NCAPD2, NCBP1, NEFH, NEU3, NOC2L, NPM1,
NR4A1, NSUN2, NUDT16L1, NUP155, NUP188, NUP85, NUP88, NUP98, NUS1, PA2G4, PAICS, PALLD, PAPOLA, PARP1, PCSK6, PDCD6IP, PER1, PER2, PFAS, PFKP, PGAM1, PIEZO1, PKDCC, PKM, PKP3,
PLIN3, PLK1, PLS3, PLXNB2, PMM2, POLE3, POLR2A, POP1, PPHLN1, PPP2R1B, PRPF3, PRPF4, PRPF8, PSMB2, PSMD2, PSMD3, PTBP1, PTPN23, PTTG1, PWP2, RAB35, RAP1B, RBM28, RFWD3, RHOV,
RNF38, RPN1, RRP1B, SART1, SBNO1, SEC23A, SEC23IP, SEC24A, SEC31A, SERBP1, SETD7, SF3A2, SF3B1, SF3B2, SFXN1, SGK1, SHCBP1, SHQ1, SLC25A13, SLC4A2, SMARCA5, SND1, SNRNP200, SNRPB, SPAG5,
SRCAP, SRP68, SRSF1, SSR1, ST13, STIP1, SUPT16H, SYNGR2, TAGLN2, TCP1, TDG, TENT5A, TEX261, TFCP2, TGFB1, THRAP3, TMED1, TMED2, TOB1, TPI1, TPX2, TRA2A, TRAFD1, TRIM24, TRIP12,
TSLIG3A, TSLIG3B, TSR1, TTC27, TUBGCP4, TXNDC11, TYW3, UBAP2L, UBFD1, UHMK1, URB1, UTP4, UTP6, VDAC1, VPS18, VPS37B, WBP11, WDR1, WDR3, WDR33, WDR77, XPO7, XRCC5, XRCC6, ZNF207
